Organism: Homo sapiens
Source: Enrichr library LINCS L1000 Chem Pert
Set type: genes differentially expressed after treatment with a drug or compound
Resource: https://clue.io/

Up-regulated or higher (35):
BEX3 BST2 CXCL14 DDX17 DNAJA3 DPP4 EDNRB HEY1 HOXA10 ID1 ID2 ID3 IFI27 IFI6 IFIT1 IFIT3 ISG15 ITGA3 LAMP3 LAPTM4B MBOAT7 N4BP2L2 NPY1R OAS2 P4HTM
PI3 PURA RGS1 RPS6KA1 S100A7 SEL1L3 STAT1 TRIM22 TSC22D1 TSEN34

Down-regulated or lower (86):
ITM2A PDLIM3 CNN1 MYRF FCGR1BP SIAH2 SC5D BCL2A1 ENC1 S100P MGAM CLEC2B KRT15 LDLR MICAL2 ALCAM JMJD6 ANPEP AKAP12 ACTC1 H1-0 DLK1 VTCN1 AZGP1 TCN1
SORBS2 OLFM4 ACTG2 HOMER2 LMCD1 RCAN1 MOK MSMO1 S100A8 TF CXCL8 IGFBP2 AK4 GBP1 CA12 TACSTD2 KCNMB1 MEF2A DPYSL3 ITGA6 DACT1 ACTN1 TPSAB1 MFAP5 NAV3
CSTA SMCO4 GSTA1 PRSS2 SERPINA5 APOD MTMR2 RBP1 HSD11B1 CASP3 CCL2 IGFBP3 LYZ ARHGDIB IDI1 GP2 SERPINB2 TPM4 INHBA ALDH1A3 IER3 MYL9 TPSB2 CXCL12 IL32
EGF PDLIM5 NCAM1 FABP7 MAFF JUND SERPINE2 LTF TPM1 SERPINE1 ICAM1

Set: LJP009 HA1E 24H-SYK-inhibitor-1.11
